Organism: Homo sapiens
Source: Harmonizome dataset LINCS L1000 CMAP Chemical Perturbation Consensus Signatures
Set type: small molecule perturbation
Association: gene-small molecule associations by differential expression of gene following small molecule perturbation
Measurement: gene expression by L1000 assay

Increased expression (4):
TGFBR2, ABCC2, ALDH1A1, MMRN1

Decreased expression (3):
- CCNB2 (cyclin B2)
- RPS4Y1 (ribosomal protein S4 Y-linked 1)
- GPER1 (G protein-coupled estrogen receptor 1)

Gene list: BRD-K04762295
